Gene set: CPC019 MCF7 24H-BRD-K28120860-10.0
Species: Homo sapiens
Database: Enrichr library LINCS L1000 Chem Pert
Set type: genes differentially expressed after treatment with a drug or compound
Resource: https://clue.io/

Up-regulated or higher (44):
- RNF34 (ring finger protein 34)
- BRD3OS (BRD3 opposite strand)
- C2CD5 (C2 calcium dependent domain containing 5)
- HSD17B11 (hydroxysteroid 17-beta dehydrogenase 11)
- TAF1D (TATA-box binding protein associated factor, RNA polymerase I subunit D)
- INVS (inversin)
- UBQLN2 (ubiquilin 2)
- SNCA (synuclein alpha)
- ARID5B (AT-rich interaction domain 5B)
- RTN3 (reticulon 3)
- FBXL12 (F-box and leucine rich repeat protein 12)
- ATP2A3 (ATPase sarcoplasmic/endoplasmic reticulum Ca2+ transporting 3)
- ERLIN1 (ER lipid raft associated 1)
- CDHR1 (cadherin related family member 1)
- CTDSP1 (CTD small phosphatase 1)
- ACTL7A (actin like 7A)
- MEIS3P1 (Meis homeobox 3 pseudogene 1)
- IER3IP1 (immediate early response 3 interacting protein 1)
- DKK3 (dickkopf Wnt signaling pathway inhibitor 3)
- ASRGL1 (asparaginase and isoaspartyl peptidase 1)
- PTK2B (protein tyrosine kinase 2 beta)
- PGGT1B (protein geranylgeranyltransferase type I subunit beta)
- MTMR7 (myotubularin related protein 7)
- AASS (aminoadipate-semialdehyde synthase)
- APOE (apolipoprotein E)
- DNASE1L2 (deoxyribonuclease 1 like 2)
- IMPDH1 (inosine monophosphate dehydrogenase 1)
- USP14 (ubiquitin specific peptidase 14)
- MT1G (metallothionein 1G)
- NCR3 (natural cytotoxicity triggering receptor 3)
- ADH5 (alcohol dehydrogenase 5 (class III), chi polypeptide)
- ABR (ABR activator of RhoGEF and GTPase)
- MFNG (MFNG O-fucosylpeptide 3-beta-N-acetylglucosaminyltransferase)
- BHLHE40 (basic helix-loop-helix family member e40)
- GRM4 (glutamate metabotropic receptor 4)
- PTPRJ (protein tyrosine phosphatase receptor type J)
- CBLL1 (Cbl proto-oncogene like 1)
- MAP2K2 (mitogen-activated protein kinase kinase 2)
- KCNJ12 (potassium inwardly rectifying channel subfamily J member 12)
- ZNF148 (zinc finger protein 148)
- CACNG5 (calcium voltage-gated channel auxiliary subunit gamma 5)
- CYP2W1 (cytochrome P450 family 2 subfamily W member 1)
- ACAA2 (acetyl-CoA acyltransferase 2)
- HBB (hemoglobin subunit beta)

Down-regulated or lower (38):
ANO10, CENPA, CNOT4, IFNA2, AGL, CREBZF, NOTCH1, DAXX, ATP9A, TFDP1, ARHGDIB, BTN3A1, CD320, GNPDA1, OXCT1, RABGAP1L, APAF1, CREBBP, ASB1, OXA1L, ATP2B2, BSPRY, DEGS1, ATP8B4, CA12,
DSG2, ARHGAP28, ARL1, TIMM17B, CIB2, CD47, CNIH1, CBFA2T2, EIF4EBP1, GPATCH3, CAPRIN1, RETREG2, FLJ11292
